Flumatinib (mesylate)_HS-578T
Homo sapiens, Harmonizome dataset Tahoe Therapeutics Tahoe 100M Perturbation Atlas

Flumatinib (mesylate) perturbation in HS-578T cell line (Tahoe Therapeutics)

Set type: drug perturbation
Association: gene-drug perturbation associations by differential expression of gene following drug perturbation
Measurement: gene expression by RNA-seq

Increased expression (100):
- MYH9 (myosin heavy chain 9)
- CXCL8 (C-X-C motif chemokine ligand 8)
- TRIO (trio Rho guanine nucleotide exchange factor)
- HSP90B1 (heat shock protein 90 beta family member 1)
- ATP13A3 (ATPase 13A3)
- SERPINE1 (serpin family E member 1)
- HSP90AB1 (heat shock protein 90 alpha family class B member 1)
- TIMP3 (TIMP metallopeptidase inhibitor 3)
- PLEC (plectin)
- STC1 (stanniocalcin 1)
- CD44 (CD44 molecule (IN blood group))
- COL6A3 (collagen type VI alpha 3 chain)
- PPP1R15A (protein phosphatase 1 regulatory subunit 15A)
- ERRFI1 (ERBB receptor feedback inhibitor 1)
- ELL2 (elongation factor for RNA polymerase II 2)
- PLOD2 (procollagen-lysine,2-oxoglutarate 5-dioxygenase 2)
- DLG1 (discs large MAGUK scaffold protein 1)
- NAV2 (neuron navigator 2)
- KLF7 (KLF transcription factor 7)
- VIM (vimentin)
- TNIP1 (TNFAIP3 interacting protein 1)
- CADM1 (cell adhesion molecule 1)
- ARRDC3 (arrestin domain containing 3)
- CALR (calreticulin)
- KCNMA1 (potassium calcium-activated channel subfamily M alpha 1)
- LOXL2 (lysyl oxidase like 2)
- SPTBN1 (spectrin beta, non-erythrocytic 1)
- YWHAZ (tyrosine 3-monooxygenase/tryptophan 5-monooxygenase activation protein zeta)
- STAT1 (signal transducer and activator of transcription 1)
- EEF2 (eukaryotic translation elongation factor 2)
- SPAG9 (sperm associated antigen 9)
- APP (amyloid beta precursor protein)
- FN1 (fibronectin 1)
- UBR5 (ubiquitin protein ligase E3 component n-recognin 5)
- MTSS1 (MTSS I-BAR domain containing 1)
- LDHA (lactate dehydrogenase A)
- TOP2A (DNA topoisomerase II alpha)
- CAMTA1 (calmodulin binding transcription activator 1)
- ITGA2 (integrin subunit alpha 2)
- NPM1 (nucleophosmin 1)
- RPL3 (ribosomal protein L3)
- NFE2L1 (NFE2 like bZIP transcription factor 1)
- LAMC1 (laminin subunit gamma 1)
- PRELID2 (PRELI domain containing 2)
- PDIA3 (protein disulfide isomerase family A member 3)
- ENO1 (enolase 1)
- ITGB1 (integrin subunit beta 1)
- TMSB4X (thymosin beta 4 X-linked)
- HYOU1 (hypoxia up-regulated 1)
- PGK1 (phosphoglycerate kinase 1)
- GBE1 (1,4-alpha-glucan branching enzyme 1)
- PDIA6 (protein disulfide isomerase family A member 6)
- H1-4 (H1.4 linker histone, cluster member)
- SPOCK1 (SPARC (osteonectin), cwcv and kazal like domains proteoglycan 1)
- HILPDA (hypoxia inducible lipid droplet associated)
- SMAD3 (SMAD family member 3)
- HSPA8 (heat shock protein family A (Hsp70) member 8)
- PTK2 (protein tyrosine kinase 2)
- YEATS2 (YEATS domain containing 2)
- P4HA1 (prolyl 4-hydroxylase subunit alpha 1)
- KMT2C (lysine methyltransferase 2C)
- IGFBP7 (insulin like growth factor binding protein 7)
- ATP2C1 (ATPase secretory pathway Ca2+ transporting 1)
- PARP14 (poly(ADP-ribose) polymerase family member 14)
- CENPF (centromere protein F)
- FMNL2 (formin like 2)
- YWHAQ (tyrosine 3-monooxygenase/tryptophan 5-monooxygenase activation protein theta)
- ASPH (aspartate beta-hydroxylase)
- LRRFIP1 (LRR binding FLII interacting protein 1)
- KDM3A (lysine demethylase 3A)
- TPR (translocated promoter region, nuclear basket protein)
- ANGPTL4 (angiopoietin like 4)
- MRTFA (myocardin related transcription factor A)
- HNRNPA1 (heterogeneous nuclear ribonucleoprotein A1)
- CKAP5 (cytoskeleton associated protein 5)
- SQLE (squalene epoxidase)
- RAD21 (RAD21 cohesin complex component)
- ADAM17 (ADAM metallopeptidase domain 17)
- RPS12 (ribosomal protein S12)
- ESYT2 (extended synaptotagmin 2)
- PPFIBP1 (PPFIB scaffold protein 1)
- CANX (calnexin)
- TMF1 (TATA element modulatory factor 1)
- UACA (uveal autoantigen with coiled-coil domains and ankyrin repeats)
- ADM (adrenomedullin)
- AGAP1 (ArfGAP with GTPase domain, ankyrin repeat and PH domain 1)
- RASA2 (RAS p21 protein activator 2)
- COG5 (component of oligomeric golgi complex 5)
- MBOAT2 (membrane bound glycerophospholipid O-acyltransferase 2)
- APOLD1 (apolipoprotein L domain containing 1)
- BNIP3L (BCL2 interacting protein 3 like)
- MSN (moesin)
- MAP4K4 (mitogen-activated protein kinase kinase kinase kinase 4)
- RPL4 (ribosomal protein L4)
- MACF1 (microtubule actin crosslinking factor 1)
- ARHGAP29 (Rho GTPase activating protein 29)
- SMC4 (structural maintenance of chromosomes 4)
- RARB (retinoic acid receptor beta)
- AKAP9 (A-kinase anchoring protein 9)
- ANXA5 (annexin A5)

Decreased expression (100):
- GAPDH (glyceraldehyde-3-phosphate dehydrogenase)
- HSPA5 (heat shock protein family A (Hsp70) member 5)
- IGFBP3 (insulin like growth factor binding protein 3)
- COL1A1 (collagen type I alpha 1 chain)
- MT2A (metallothionein 2A)
- NKAIN3 (sodium/potassium transporting ATPase interacting 3)
- TMSB10 (thymosin beta 10)
- FTL (ferritin light chain)
- FBN1 (fibrillin 1)
- FTH1 (ferritin heavy chain 1)
- HMGA2 (high mobility group AT-hook 2)
- MT1X (metallothionein 1X)
- GLIS3 (GLIS family zinc finger 3)
- CDH13 (cadherin 13)
- TRPS1 (transcriptional repressor GATA binding 1)
- IER3 (immediate early response 3)
- RPL28 (ribosomal protein L28)
- ZSWIM6 (zinc finger SWIM-type containing 6)
- RPL35A (ribosomal protein L35a)
- S100A9 (S100 calcium binding protein A9)
- ACTG1 (actin gamma 1)
- PSD3 (pleckstrin and Sec7 domain containing 3)
- POTEF (POTE ankyrin domain family member F)
- TAPBP (TAP binding protein)
- SPARC (secreted protein acidic and cysteine rich)
- COL1A2 (collagen type I alpha 2 chain)
- CALD1 (caldesmon 1)
- RPS6 (ribosomal protein S6)
- DPYD (dihydropyrimidine dehydrogenase)
- SEMA5A (semaphorin 5A)
- RPLP1 (ribosomal protein lateral stalk subunit P1)
- RPS19 (ribosomal protein S19)
- TSC22D2 (TSC22 domain family member 2)
- ADAMTS6 (ADAM metallopeptidase with thrombospondin type 1 motif 6)
- GNB1 (G protein subunit beta 1)
- RPL8 (ribosomal protein L8)
- EGR1 (early growth response 1)
- NEK10 (NIMA related kinase 10)
- SH3BGRL3 (SH3 domain binding glutamate rich protein like 3)
- PDE3A (phosphodiesterase 3A)
- PHLDA1 (pleckstrin homology like domain family A member 1)
- TIMP1 (TIMP metallopeptidase inhibitor 1)
- LY6E (lymphocyte antigen 6 family member E)
- CMSS1 (cms1 ribosomal small subunit homolog)
- PALLD (palladin, cytoskeletal associated protein)
- RPL32 (ribosomal protein L32)
- UBC (ubiquitin C)
- RPLP2 (ribosomal protein lateral stalk subunit P2)
- LGALS1 (galectin 1)
- VEGFA (vascular endothelial growth factor A)
- RPLP0 (ribosomal protein lateral stalk subunit P0)
- PDLIM5 (PDZ and LIM domain 5)
- RPS21 (ribosomal protein S21)
- RPS15 (ribosomal protein S15)
- FOSB (FosB proto-oncogene, AP-1 transcription factor subunit)
- SLC5A3 (solute carrier family 5 member 3)
- H1-0 (H1.0 linker histone)
- NABP1 (nucleic acid binding protein 1)
- TMEM263 (transmembrane protein 263)
- PFN1 (profilin 1)
- IARS1 (isoleucyl-tRNA synthetase 1)
- ZCCHC7 (zinc finger CCHC-type containing 7)
- RPS5 (ribosomal protein S5)
- PFKFB4 (6-phosphofructo-2-kinase/fructose-2,6-biphosphatase 4)
- ZFPM2 (zinc finger protein, FOG family member 2)
- CNTN5 (contactin 5)
- RPL12 (ribosomal protein L12)
- INTS6 (integrator complex subunit 6)
- PXDN (peroxidasin)
- TPM1 (tropomyosin 1)
- TBCA (tubulin folding cofactor A)
- RAB1A (RAB1A, member RAS oncogene family)
- RPS16 (ribosomal protein S16)
- THY1 (Thy-1 cell surface antigen)
- BSG (basigin (Ok blood group))
- ATP5F1B (ATP synthase F1 subunit beta)
- RPS14 (ribosomal protein S14)
- ARF4 (ARF GTPase 4)
- RAB7A (RAB7A, member RAS oncogene family)
- FKBP10 (FKBP prolyl isomerase 10)
- SLC24A3 (solute carrier family 24 member 3)
- EDIL3 (EGF like and discoidin domains 3)
- HDLBP (high density lipoprotein binding protein)
- ZFAND3 (zinc finger AN1-type containing 3)
- SHISA5 (shisa family member 5)
- ICAM1 (intercellular adhesion molecule 1)
- ABL2 (ABL proto-oncogene 2, non-receptor tyrosine kinase)
- RASAL2 (RAS protein activator like 2)
- KPNA4 (karyopherin subunit alpha 4)
- COL6A1 (collagen type VI alpha 1 chain)
- RPS23 (ribosomal protein S23)
- WASF2 (WASP family member 2)
- DGKI (diacylglycerol kinase iota)
- EIF4G2 (eukaryotic translation initiation factor 4 gamma 2)
- EHD2 (EH domain containing 2)
- LOC112694756 (uncharaterized LOC112694756)
- FUS (FUS DNA/RNA binding protein)
- HMCN1 (hemicentin 1)
- RPS24 (ribosomal protein S24)
- ARIH1 (ariadne RBR E3 ubiquitin protein ligase 1)
